Set: GSE245270 2 V 4 ISOPROTERENOL HUMAN
Species: Homo sapiens
Database: Enrichr library RummaGEO DrugPerturbations 2025
Study: GSE245270
Set type: genes differentially expressed after treatment with a drug or compound
Resource: https://rummageo.com/

Up-regulated or higher (648):
PPP1R1C, CPE, COMMD3, ATP10D, CLBA1, PPP1R14B, NUP214, FMO4, TRIM15, DSCAM, METAP1, PCDHAC1, HPS4, PSD4, IKZF2, EGF, TOX4, NHLRC3, CYBRD1, OPN4, NIPAL3, CAP1, FAM111A, PLA2G4A, LBHD1,
SUN1, OPTN, PNKD, NOXA1, RBM4, C19orf33, PCDHGA2, ALDH7A1, NAP1L2, CDPF1, MICALL2, CTNNA3, ONECUT3, SERPINC1, PAX7, MSANTD3, NKAIN2, STAT2, TRPV3, ITIH1, PGBDF, RBM4B, ZNF703, SAMD9L, LSR,
DMRT2, OR7G2, HTATIP2, COL5A1, PCDH18, H3C13, PABPC4, TTC23, EAPP, CHRNG, SNAP91, CDK2, MOXD1, CLCF1, FAM168A, NADSYN1, NLGN3, SLIT2, TSC22D3, APOBEC3B, KMT2E, EMSY, TMEM216, MPC2, PTPRZ1,
VIM, PER3, H2BC11, SMYD4, SPANXN3, LMNB1, NEK11, LAMA4, CUL9, HES7, LGALS3, IDUA, REXO2, SLC24A1, MAP4K4, FMO5, ZKSCAN4, IER5, DNAJC14, CELA2A, OSMR, DNER, BICD2, SUGP2, FUBP3,
CALHM2, MAGEH1, PI16, MALL, COL4A4, RAB5B, PPM1N, TMSB4X, SLITRK5, GPX3, RNASEL, VSIG10, RFPL4A, CAPN3, ZFYVE1, PDLIM7, KBTBD6, H2BC21, TXLNB, ARMCX4, PCDHA3, PLEKHG4, PCDHB14, CTNND1, GLYATL2,
KDM2A, PTCHD1, MEX3B, F11R, PIK3IP1, IQCN, DOCK1, ZNF557, FLRT2, SVEP1, STXBP5L, MRFAP1L1, SYT12, SPARC, EGFL8, BMP3, PCDH20, CNPY4, RSRP1, HMG20B, VPS26C, CIDEB, ZBTB39, H3-7, TFAP2A,
C11orf71, COLEC10, DNAH6, WNT6, H1-2, MMP16, HTR2C, RBM15, ZBTB3, SCHIP1, ZXDA, PCDHGA4, SOCS3, SLC12A6, ANXA2R, ESRRB, ATXN7L3B, GPC6, AHSG, COPA, EXD3, PCDHGA11, GOLGA1, ZCCHC3, SRRD,
PTPRK, LINGO2, ATP6V1G1, ZNF417, PCDHB3, CRKL, TK2, CARD6, ARHGEF7, TGFB1, WLS, CLSTN2, ZNF681, SDSL, QSOX2, ITGA3, LANCL2, MED19, PCDHB2, PBXIP1, FRMD4B, RAB3A, PRKCSH, ZNF445, FAM111B,
CBY3, KIAA0319, EMCN, DRC11, C2CD4D, LAMB4, TMEM238, IGFBP5, CDKN2C, FAM120A, CD80, AOX1, TSPAN1, GNAI2, RNF20, MATN2, FAM78B, PHF2, CYP2C9, PRPF3, ELOA, C2orf68, GUCY1A1, DRD5, HOXA6,
GLDN, SCD5, OAS3, ASB9, KLHL12, LTK, CALHM5, KRT80, SELENOH, PCDHB12, C9orf78, EPHB6, ZC3H11B, LOX, SPANXN1, GOLGA8N, ARMCX1, PPFIA1, HELT, CDH8, TNMD, NR2F2, TDRD12, LRRN1, FANCC,
MAOA, GPR62, DNAI2, CDH13, TNS3, PCDHB5, KBTBD7, PHF13, PLS3, SEC31B, CHRM1, ANK1, PRKG2, MFSD6, ZNF462, MAP3K6, ACY3, CXCR4, ORAI3, TMEM42, SDK1, CCNL2, HDGF, ALG11, GTSE1,
DCAF12L2, BRD8, PDGFB, CAVIN1, GABRA2, SOX9, BECN1, LYPD1, NAP1L3, ARPC5L, FKBP15, PLEKHG4B, ACAD11, ZNF586, SRPX2, TBC1D9, NACC2, TFIP11, KLK1, PCDHB16, RNF144B, SLC17A8, LRSAM1, ALAD, TOR1A,
H4C15, OR2T7, IKZF4, POLE3, BRD3OS, AGFG2, TUFT1, CASP4, MICA, CTSO, RBM5, TLN2, THAP10, CSRP1, DNASE1, PAPPA2, VWA5A, BTLA, MRPS6, SBK2, BARHL1, NPC2, EPHA5, WDR73, TSC22D1,
UMODL1, FNBP1, SP100, URGCP-MRPS24, CREBZF, IGFBP7, RECK, E2F8, ALDH3B1, SYTL4, CHRM3, PRRC2B, H2AC6, TSC1, CCN3, PBLD, GCAT, PM20D1, COL4A3, FAT4, PRODH, LRRC26, ATP8B3, VGLL3, ARMCX2,
PCDHB10, MEGF6, LPL, BTBD10, GALNTL6, DYRK1A, DPYSL2, HARBI1, PDPR, CACNG8, POLN, IL15, SOX2, WASF2, BCHE, ANKRD1, SYTL5, EXOSC2, SART3, PTPRB, ACCS, HNRNPUL2, RBM14-RBM4, LVRN, CCDC89,
MAP1LC3B2, MAPKAP1, H2BC5, RNF5, METAP2, RNF215, FAM220A, GLE1, SYNE1, PRR16, CAPN6, HOXA7, OR52N5, POLR1A, LRRC37A3, H3C7, CNNM1, TPM1, GABRB1, CAV1, TMEM203, GSN, AMOTL1, NPNT, GPM6A,
GLYATL1, WNT10A, PDGFD, H1-0, KCNK2, RASA4, LPAR4, RTN1, RINL, PTN, NCAM1, SYNPO2, CDKN2B, C3orf22, MEIS3, ZNF746, BCL11B, BRD2, TRAPPC10, PLTP, GDF6, PRICKLE4, TRMT44, ZNF608, NR3C2,
TRIM56, STEEP1, DPEP1, ANXA2, BMF, P3H2, HDDC3, KCTD21, PCDH10, SLC16A7, CYP4X1, UROS, PAEP, RALGPS1, PPP2R2B, MN1, DCHS2, OLFML2A, ATP6V1B2, FBXW2, TCF15, DNAJC22, DERL3, PCDHB11, TRIM10,
TSPO2, SPMIP2, RBMS3, PGR, DMRTA1, H2BC17, H2BC18, PCDHGA3, AVEN, ZNF311, MAP6, KHDC4, APOLD1, SEMA5A, PSMC2, GAS1, CFH, IL31RA, AGPAT3, ACADL, SLC27A3, HDAC9, TXNIP, CFHR1, SYK,
BACE1, TJP2, HIF1AN, TPRG1L, GPNMB, CRYBG1, COL17A1, PGA5, H2BC12, CLU, MYOF, PSG6, TENM3, ARHGAP40, BMX, H1-5, FOXO1, AIF1L, CD44, PCDHB8, QNG1, STYXL1, PLPP6, AJM1, NTF3,
PCDHA5, PTTG1IP, RFPL4AL1, ABCG5, TRIM36, PKD1L3, ARHGAP6, ESYT3, PABPC1L2A, NRG1, KCND2, RBMS2, GPR107, NLRP4, OIT3, IL7, MT1X, ANK2, SPANXN4, INPP5B, GLT8D2, NEB, C5, UBAC1, AK8,
ANXA1, CTXND2, ICA1, NRK, PLPPR1, SGPL1, IGF1R, PATZ1, FANCF, TMEM176A, RALB, GARIN1A, SKI, NEFL, DMKN, LGR5, BCL2L2, PCDHB13, ARSJ, PLXDC2, KLF5, PTCH1, ERCC5, MAGED2, MKRN1,
CCDC187, PPP2R2D, GVQW3, FAN1, ZC3H13, NPFFR2, AHNAK, MANEAL, EZH1, ADAMTS16, GTF2IRD2B, TLL1, PNMA8A, ZNF436, BDNF, XYLT1, TLX3, GALC, SERPINH1, SHROOM4, DPYD, WBP1L, CDC42EP5, KDM3B, COL3A1,
LIMS2, FIBCD1, PRC1, POFUT2, ESX1, H2BC15, EDIL3, H2BC26, TGOLN2, AKAP13, EYA3, CBX8, SLC2A10, GABRA3, FOLH1, CIRBP, ZNF774, IRF2, ZNF780A, NTNG2, C14orf132, CASP7, CCR7, HPSE, HMGCLL1,
OSBPL7, CITED2, DEFB105A, GAP43, TCP11L2, DYNLL1, DNAI4, H2AC19, DNMBP, PARP14, SCN9A, SPATA17, KCNA4, PNMA2, OCIAD2, ERICH6B, CDK5RAP2, ELFN2, RSAD2, C12orf42, DOK6, MED27, CD59, ACSS3, GPR84,
RNF185, COL6A6, GJB3, H2AJ, CGREF1, ERMAP, ABL1, ART3, MEOX2, GRIN3B, RSPH14, GOLGA2, CDO1, LRRC7, SUMO2, ACYP2, PPIP5K1, MPP3, LAMB3, FPGT-TNNI3K, TICRR, CAMK2B, ZNF524

Down-regulated or lower (733):
AATF, ABCB4, ABCC1, ABCG1, ABHD12, ABHD17C, ABI3, ACAA2, ACACA, ACOT9, ACSS1, ADA, ADAM23, ADAMTS1, ADAMTS9, ADAP2, ADCYAP1R1, ADGRG2, ADIPOR2, ADNP2, ADORA2B, ADPRHL1, ADRA1B, ADRB2, AFAP1,
AFF3, AIFM1, AIMP2, ALDH18A1, ALDH1A2, ALDH1A3, ALDH1L2, ALKBH5, AMIGO2, ANAPC5, ANKH, ANKRD6, ANKS6, APCDD1, APOBEC3G, APOC1, APOO, AQP11, ARC, AREG, ARFGEF2, ARFGEF3, ARG2, ARHGAP17, ARHGAP26,
ARHGAP44, ARHGAP8, ARHGEF10, ARID3B, ARL17B, ASPNAT, ASTN1, ASTN2, ASXL3, ATIC, ATP11A, ATP1B2, ATP2A2, ATP5F1A, ATP5MC1, ATP9A, AURKA, B4GALNT4, B4GALT1, B4GALT5, BAMBI, BARX1, BCAP31, BCAR3, BCAS1,
BCAS4, BCL2L2-PABPN1, BCL6B, BCL7A, BEND3, BEND4, BLMH, BMP2, BMP7, BMPER, BOLA2-SMG1P6, C11orf96, C12orf56, C12orf57, C17orf58, C1QBP, C3orf80, C8orf33, CA12, CA2, CA8, CABLES1, CACNA2D2, CCBE1, CCDC3,
CCND2, CCT5, CD40, CD9, CDH4, CDHR1, CDK5R1, CDR2, CEBPD, CEMP1, CENPVL3, CENPW, CERS1, CERS6, CHCHD7, CHD7, CHGA, CHRNA4, CHRNB4, CHST11, CITED1, CKAP4, CMIP, CNDP2, CNNM2,
CNTFR, COG7, COL2A1, COL6A2, COLEC12, COMMD7, COX10, COX17, COX7C, CPM, CPNE7, CREM, CRTAP, CSRP2, CSTF1, CTNNA1, CTNNBL1, CTSC, CTSH, CTSV, CUTC, CUX2, CXCL12, CXXC5, CYB5A,
CYFIP2, CYP4F22, DCAF4, DCTPP1, DEPP1, DHRS3, DHRS7B, DHTKD1, DHX33, DHX35, DKC1, DLL3, DLX2, DMBX1, DNMT3B, DOC2A, DOC2B, DOCK2, DOCK9, DRAM1, DUSP12, DUSP14, DUSP15, DUSP3, DUSP5,
DUSP8, DUSP9, DYNLRB1, EBF2, EEF2K, EEF2KMT, EFR3B, EIF1, EIF2B3, EIF4B, EIF4EBP3, ELOC, EMG1, EMILIN2, EMILIN3, EMP2, ENPP2, ENY2, EPB41L1, EPN2, ERICH1, ERVMER34-1, ETNK2, FABP5, FABP6,
FAIM2, FAM110B, FAM124A, FAM167A, FAM174A, FAM234B, FAM89A, FAT1, FBLN7, FBN1, FDFT1, FHAD1, FITM2, FKBP4, FLII, FMN2, FMNL3, FOS, FOSB, FOXE1, FOXK2, FOXL2NB, FOXO3B, FOXRED2, FUCA2,
FZD10, GABARAPL1, GALNT6, GALP, GARS1, GAS7, GATA4, GATA5, GDF7, GDNF, GEMIN6, GFPT2, GGA2, GID4, GID8, GJA3, GJA5, GJB2, GJB7, GMEB2, GMPR, GNAL, GNAS, GNAZ, GNGT2,
GOLM1, GORASP2, GOT2, GPC3, GPC4, GPR157, GPR176, GPRC5A, GPRC5B, GRAMD1B, GRIK4, GSR, GSTM3, GTF2H2C, GYG2, GYPC, HAND1, HAUS1, HAUS7, HDDC2, HGSNAT, HIP1, HLA-DMA, HLA-DOA, HM13,
HMX3, HOOK2, HOXA1, HOXB5, HOXB6, HOXB9, HOXC10, HOXC4, HS3ST3B1, HSBP1L1, HSD17B6, HSP90AB1, HSPA12A, HSPA2, HSPA8, ID1, ID2, IFITM1, IGFBP3, IGFBPL1, IL4R, ILKAP, INSM1, IRS2, ITPR1,
ITPRIPL1, JAGN1, JCAD, JPH1, JPT1, KAT7, KAZN, KCNG1, KCNJ8, KCNS1, KCTD1, KCTD15, KIAA1217, KIAA1549, KICS2, KLF15, KLK8, KLRG1, KNOP1, KPNA2, KPNB1, L3HYPDH, LAMA1, LAMB1, LAMP1,
LAYN, LCMT1, LCNL1, LDLRAD4, LENG9, LETMD1, LHX4, LINGO1, LONRF3, LPAR6, LPCAT3, LPIN2, LRIG3, LRP2, LRRC37A3, LTBP1, LYRM1, MAFA, MAFB, MAP3K15, MAP7D2, MAPK4, MAPT, MATK, MATN3,
MCC, MCM4, MCTS2, MDN1, MED12L, MEOX1, MERTK, MFAP3L, MFHAS1, MFSD2A, MMP15, MOCOS, MOGAT3, MPDU1, MRAS, MRGBP, MRPS23, MTARC1, MTHFD1L, MTMR4, MTSS1, MYADM, MYC, MYCL, MYH10,
MYL12B, MYO10, MYO1D, MYO5B, MYOM2, MYZAP, NAA20, NANOS2, NAT8, NCOA6, NDRG1, NDRG3, NDUFA9, NDUFAB1, NECAB2, NEDD9, NEIL2, NELFCD, NELL1, NES, NFATC2IP, NHSL1, NHSL2, NKD1, NKX1-2,
NKX2-5, NMU, NOL4L, NOP14, NOP2, NPIPB13, NPIPB5, NPLOC4, NPR1, NPTX1, NPTX2, NR4A1, NR4A2, NR4A3, NRP2, NTAQ1, NTS, NUP98, OLIG2, OPRL1, OR1F1, OSBPL2, P2RX1, P2RX5, PACC1,
PADI3, PAMR1, PARD6G, PARP12, PAXIP1, PCID2, PCK1, PDE9A, PDHA1, PDIA4, PDPN, PDSS1, PDXDC1, PDZRN3, PEDS1, PET117, PGBD5, PHC1, PHKA1, PHKA2, PIEZO2, PIGH, PIGU, PITPNC1, PKNOX2,
PLAT, PLD6, PLLP, PLPP3, PLPP4, PLPPR3, PMEPA1, PNMA8B, PNPLA3, PODXL, POFUT1, POLA1, POLR1D, POU3F1, POU6F1, PPARGC1B, PPP1R16B, PPP1R3B, PPP2R2C, PRAME, PRDX4, PREX1, PRIMA1, PRKAG1, PRKDC,
PROCR, PROK2, PRPS1L1, PRR13, PRSS3, PSMD11, PSME3, PTGDS, PTGER2, PTP4A3, PTPN1, PTPRN, PTRH2, PUDP, PWP1, QPRT, R3HDM2, RAB11FIP4, RAB29, RAI1, RAPGEFL1, RARB, RASGEF1A, RASIP1, RASL10B,
RASL11A, RBM24, RBM38, RBM47, RBP4, RBPMS2, RCL1, RDH10, RDH11, RFFL, RFLNB, RFTN1, RFWD3, RFX5, RGS19, RHBDL3, RHOB, RHOBTB1, RIMS4, RNASE7, RNASET2, RNF114, RNF157, RNF213, ROBO1,
RORA, RPIA, RPL17-C18orf32, RPL19, RPL23, RPL26, RPL34, RPL7, RPN1, RPN2, RPS15A, RPS20, RPS23, RSAD1, RTF2, RUNX3, S1PR3, SALL1, SARS1, SCAF4, SCARF2, SCLY, SCUBE1, SDK2, SEC23B,
SEMA6A, SEPHS2, SERF1B, SERINC5, SERPINF1, SETBP1, SFRP1, SGPP2, SH2B2, SH2B3, SH2D4A, SH3KBP1, SH3PXD2B, SH3RF3, SHANK2, SHISA2, SHISAL1, SIPA1L2, SIX2, SLC10A4, SLC11A2, SLC16A11, SLC16A2, SLC16A5, SLC22A5,
SLC35G2, SLC38A1, SLC38A3, SLC39A14, SLC43A1, SLC47A1, SLC6A3, SLC6A8, SLC7A1, SLC7A14, SLC7A6, SLC8A1, SLCO3A1, SLCO4A1, SLCO5A1, SLIRP, SMAGP, SMC1A, SMIM26, SMOC1, SMTNL2, SNAI1, SNX11, SOWAHA, SOX18,
SOX8, SPATA13, SPATA16, SPATA18, SPDYC, SPECC1, SPOCK1, SPON1, SPRY2, SPSB4, SREBF1, SRI, SRXN1, ST3GAL1, STAC2, STC2, STS, SULF1, SULT1C4, SULT2A1, SUPT4H1, SV2C, SYNGR3, TADA2A, TAF4,
TAF9, TAFA5, TAL1, TANC2, TBC1D1, TBC1D30, TCFL5, TENM1, TENT5A, TESC, TEX46, TFAP2C, TFCP2L1, THEM6, THPO, TIMM23, TKTL1, TLX1, TMBIM1, TMCC3, TMEM132B, TMEM185A, TMEM258, TMEM37, TMEM72,
TMEM98, TMIE, TMTC4, TNFAIP2, TNFRSF10A, TNFRSF10B, TNFRSF19, TNNI3, TOMM34, TPD52L1, TPD52L2, TRABD2B, TRIB1, TRIM25, TRIM65, TRIM9, TSACC, TSPAN11, TSPAN18, TSPAN7, TTC39A, TTC7B, TTLL2, TUB, TULP3,
TXNDC11, TXNDC15, TXNL4A, TYMS, TZMP1, UBAC2, UBE2C, UBE2F, UBE2Q1, UBFD1, ULK2, UQCC2, UQCRC2, UQCRFS1, USH1C, USP2, UTP14A, UTP4, VEGFA, VILL, VSIG2, VTI1B, WASF3, WBP11, WDR77,
WNK1, WNT5B, WT1, WWC1, XBP1, XKR6, XPO5, YARS2, YBEY, YPEL2, YTHDF1, ZCCHC12, ZDHHC9, ZFP64, ZHX2, ZIC2, ZIC3, ZKSCAN2, ZNF16, ZNF236, ZNF275, ZNF296, ZNF32, ZNF423, ZNF469,
ZNF488, ZNF514, ZNF516, ZNF532, ZNF584, ZNF8, ZNFX1, ZP3
